Set: Gsa Cerebellum knockout GSE60415
Species: Mus musculus
Database: Enrichr library RNA-Seq Disease Gene and Drug Signatures from GEO
Study: GSE60415
Set type: genes differentially expressed between conditions of a GEO RNA-seq study
Resource: http://www.ncbi.nlm.nih.gov/geo/

Up-regulated or higher (719):
Zfta, Pclaf, 5031439G07Rik, Abca1, Abca2, Abhd4, Abr, AC152063, Acin1, Actb, Actg1, Adam11, Adgrb1, Adgrg1, Agap2, Agpat3, Agrn, Agt, Akap8, Akr1a1, Akt1, Anapc5, Anp32a, Anp32b, Anp32e,
Apc, Apod, Apoe, App, Arf4, Arglu1, Arhgap11a, Arhgdia, Arl6ip1, Aspm, Atad2, Atn1, Atoh1, Atp1a2, Atp1b2, Atp5f1a, Atxn2l, B2m, Bag6, Bahcc1, Barhl1, Basp1, Baz1b, Bcan, Bcas1,
Bcl7a, Bin1, Bmi1, Brd2, Brd8, Brpf1, Brsk2, Btf3, Bzw1, C1qa, C1qb, C1ql1, C3, C4b, Cracd, Cacna2d1, Cald1, Calu, Camk2a, Camk2b, Camk2g, Camk2n1, Camk4, Camta1, Capn2,
Caprin1, Cavin2, Cbfb, Cbx3, Cbx5, Ccdc50, Ccna2, Ccnb1, Ccnd1, Ccnd2, Cct2, Cct3, Cct7, Cct8, Cd24a, Cd63, Cd74, Cd9, Cdc42bpb, Cdca3, Cdca7, Cdk2ap1, Cdk4, Cdk6, Cdkn1a,
Cdkn1b, Cecr2, Celf1, Celsr2, Celsr3, Cenpb, Cenpf, Cfl1, Chd4, Chd7, Chtop, Cic, Cirbp, Ckb, Clic4, Clip3, Clstn1, Cltb, Cmtm4, Cnbp, Cnn3, Cnot6, Cntn2, Cog7, Copa,
Cp, Cpe, Cpsf6, Crmp1, Csde1, Csf1r, Csnk1e, Cspg5, Csrp1, Cst3, Ctdsp2, Ctnnb1, Ctsb, Ctsd, Ctss, Cwc22, Nopchap1, D430041D05Rik, Daam2, Dazl, Dbn1, Dctn1, Dcx, Ddah2, Ddb1,
Ddr2, Ddx17, Ddx39b, Ddx3x, Ddx5, Ddx6, Dek, Dennd2a, Dennd6b, Dgkz, Dhx15, Dhx9, Disp2, Dlgap3, Dnmt1, Dot1l, Dpysl3, Draxin, Dync1h1, Dynll1, Ebf3, Eef1a1, Eef1b2, Eef1g, Eef2,
Ehmt2, Eif3a, Eif4a1, Eif4b, Eif4g1, Eif4g2, Eif4g3, Eif4h, Eif5, Eif5a, Enah, Endod1, Epb41, Erbin, Erdr1x, Etnppl, Ewsr1, Ezh2, Ezr, Fabp5, Fam168b, Fasn, Fgfr3, Fkbp4, Flna,
Fnbp1l, Fnbp4, Foxm1, Frmd4a, Frmd4b, Fscn1, Fth1, Ftl1, Fubp1, Fus, G3bp1, Gapdh, Gdi2, Gfap, Gigyf1, Gins2, Git1, Gjb6, Gli1, Glul, Glyr1, GM10040, Gm10182, Gm10275, Atp6-ps,
H2-T27, Uba52rt, Gm13237, Gm15500, Ubb-ps, Gm21092, Gm21596, GM42742, Gm5641, Rps7-ps3, Gm7336, Gm7536, Gm8355, Gm8797, Gm9794, GM9864, Gna13, Gnai2, Gnb2, Gpnmb, Gpr153, Gprasp1, Gpsm1, Gpx3, Gria2,
Grina, Grk3, Grn, Gse1, Gsg1l, Gstm1, H1f0, H2-D1, H2-K1, H2az1, H2az2, H3f3a, H3f3b, Hcfc1, Hdac2, Hdgf, Hexb, Hjurp, Hk2, Hmgb1, Hmgb2, Hmgb3, Hmgn1, Hmgn2, Hnrnpa0,
Hnrnpa1, Hnrnpa2b1, Hnrnpa3, Hnrnpab, Hnrnpc, Hnrnpd, Hnrnpdl, Hnrnpf, Hnrnph1, Hnrnpk, Hnrnpl, Hnrnpm, Hnrnpr, Hnrnpu, Hnrnpul1, Hpca, Hsd11b2, Hsp90ab1, Hsp90b1, Hspa8, Hspa9, Hspd1, Huwe1, Ier5, Igfbpl1,
Igha, Ighg1, Ighg2b, Ighg2c, Igkc, Ilf2, Ilf3, Insm1, Ipo5, Ipo9, Itgb1, Itih3, Itm2c, Ivns1abp, Jpt1, Kcnc1, Kcnj10, Kcnt1, Khdrbs1, Kif1a, Kif1b, Kif24, Kmt2b, Kmt2d, Kpna2,
Kpnb1, Lama5, Lamp1, Laptm4a, Lars2, Lcn2, Ldb1, Leng8, Lgmn, Lmnb1, Lmtk3, Lrba, Lrp1, Lrrc58, Luc7l2, Luc7l3, Lyz2, Mab21l2, Macroh2a1, Maged1, Man2a2, Map3k1, Map4k4, Mapk1ip1l, Mapre1,
Marcks, Marcksl1, Mast1, Mat2a, Matr3, Maz, Mbp, Mcm2, Mcm3, Mcm5, Mcm6, Mcm7, Mdga1, Mdm4, Med12, Mex3a, Mki67, Mlc1, Mobp, Morf4l2, Mpeg1, Mpp3, Mrfap1, mt-Atp6, mt-Nd6,
Mt1, Mt2, Mycl, Mycn, Myef2, Naca, Nap1l1, Nap1l5, Nasp, Nav1, Nbl1, Ncapd2, Ncdn, Ncor2, Ndrg2, Nedd4, Neo1, Nfasc, Nfia, Nfib, Nfix, Nhlh1, Nhlh2, Nisch, Nkd1,
Nnat, Noct, Nono, Nop56, Nos1, Npc2, Npm1, Nrgn, Nsd2, Nsg2, Ntrk2, Nucks1, Nucleolin, Nudt4, Nup205, Nxf1, Odc1, Ogt, Olig1, P4hb, Pa2g4, Pabpc1, Pabpn1, Padi2, Pcbp1,
Pcbp2, Pcbp4, Pcdhga8, Pcna, Pde1c, Pdgfra, Pds5a, Pea15a, Peg3, Per1, Phldb1, Pink1, Pitpnm1, Pkm, Plcg1, Plekhb1, Plxnb1, Plxnb2, Pnn, Podxl2, Polr2a, Ppia, Ppp1r14b, Ppp2r2c, Prdx1,
Prdx2, Prdx6, Prmt1, Prrc2a, Prrc2b, Psap, Psat1, Psip1, Ptbp1, Ptch1, Ptch2, Ptma, Ptms, Ptn, Ptov1, Ptpn11, Ptprs, Qki, Rab31, Rab3gap1, Rac1, Racgap1, Rack1, Rad21, Raf1,
Rai1, Ralgds, Ralgps2, Ran, Rasgrf1, Rassf3, Rassf4, Rbbp4, Rbfox3, Rbm3, Rbm33, Rbm39, Rbmx, Rcc2, Rcor2, Rdx, Rere, Rnd2, Rnd3, Rnf38, Rpl10, Rpl10-ps3, Rpl10a, Rpl10a-ps1, Rpl13, Rpl13a,
Rpl14, Rpl15, Rpl17, Rpl18, Rpl18a, Rpl19, Rpl21, Rpl22, Rpl23, Rpl23a, Rpl24, Rpl26, Rpl27a, Rpl28, Rpl29, Rpl3, Rpl3-ps1, Rpl30, Rpl31, Rpl32, Rpl35a, Rpl36a, Rpl4, Rpl41, Rpl6,
Rpl7, Rpl7a, Rpl8, Rpl9, Rplp0, Rplp1, Rplp2, Rps10, Rps11, Rps12, Rps12-ps3, Rps14, Rps15, Rps15a, Rps16, Rps17, Rps18, Rps19, Rps2, Rps20, Rps21, Rps23, Rps23-ps1, Rps24, Rps25,
Rps26, Rps27a, Rps28, Rps29, Rps3, Rps3a1, Rps4x, Rps5, Rps6, Rps6-ps4, Rps8, Rps9, Rpsa, Rpsa-ps10, Rrm1, Rsrp1, Rtn1, Rtn3, Sacs, Safb, Scd1, Scd2, Sdc3, Sec61a1, Selenop,
Sema7a, Serbp1, Serpina3n, Serpine2, Set, Setd5, Sf1, Sf3b1, Sf3b2, Sf3b3, Sfpq, Sfrp1, Sgk1, Sgpl1, Sh3bgrl, Sinhcaf, Slc1a2, Slc22a17, Slc25a18, Slc29a1, Slc2a1, Slc38a6, Slc6a11, Slc7a5, Smarcc1,
Smarcc2, Smarce1, Smc2, Smc4, Snhg11, Snrnp70, Son, Sox11, Sox4, Sparc, Sparcl1, Spp1, Sqstm1, Srebf1, Srek1, Srrm1, Srrm2, Srrt, Srsf1, Srsf10, Srsf11, Srsf2, Srsf3, Srsf5, Srsf6,
Srsf7, Ssr3, Ssrp1, Sstr2, Stmn1, Strap, Sumo2, Supt16, Syncrip, Syt2, Tardbp, Tbata, Tbc1d16, Tcf25, Tcf3, Tcf4, Tcp1, Tdg, Tead2, Tef, Tfdp1, Thra, Thrap3, Tia1, Timp2,
Tle2, Tle5, Tmbim6, Tmod2, Tmpo, Tmsb10, Tmsb4x, Tnik, Tnk2, Tnpo1, Top2a, Topbp1, Tpm4, Tpt1, Tpt1-ps3, Tpx2, Tra2a, Tra2b, Trim28, Trim62, Trp53i11, Tsc22d1, Tspan3, Tspoap1, Tspyl2,
Ttyh1, Ttyh3, Tuba1a, Tuba1b, Tubb5, Tubb2b, Tubb3, Txnip, Txnrd1, U2af2, Uba1, Uba52, Ubc, Ube2i, Ube2s, Ubp1, Ubtf, Ucp2, Uhrf1, Usp1, Usp22, Usp48, Vcp, Vim, Vps37b,
Wdr31, Wdr6, Wnk1, Wnk2, Xpo1, Ybx1, Ybx3, Ywhae, Zbtb20, Zeb1, Zfp207, Zic1, Zmiz1, Zmiz2, Zfp422, Zfp740, Zswim8, Zwint

Down-regulated or lower (703):
Armh4 Bltp1 6430548M08Rik Aak1 Abat Abca2 Abhd3 Ablim1 Ablim3 AC149090 Aco2 Acot7 Acsbg1 Acsl6 Adam11 Adam22 Adam23 Adamts10 Adarb1 Adcy1 Adora1 Ago3 Agtpbp1 Ahcyl1 Ahcyl2
Aifm3 Ak4 Akap11 Aldoa Aldoc Alms1 Als2 Amd1 Ank1 Ank2 Ankrd12 Anks1b Ano3 Anxa6 Ap2b1 Apba1 Apbb1 Aplp1 Aplp2 App Appl2 Arf3 Arfgef3 Arhgap26 Arhgap5
Arhgef33 Arhgef9 Arrb1 Asph Nat8l Asrgl1 Astn2 Atl2 Atp1a1 Atp1a2 Atp1a3 Atp1b1 Atp1b2 Atp2a2 Atp2a3 Atp2b2 Atp2b3 Atp5f1a Atp5f1b Atp6ap1 Atp6v0a1 Atp6v0c Atp6v1a Atp6v1b2 Atp6v1g2
Atp8a1 Atp9a Atrnl1 Baiap2 Bend6 Birc6 Bsn Btbd3 Btg1 C1qtnf4 Ca4 Cabp7 Cacna1a Cacna1e Cacna1g Cacna2d2 Cacnb4 Cacng7 Cadm3 Cadps2 Calb1 Calb2 Calm1 Calm2 Calm3
Caln1 Camk2b Camk2d Camk2n1 Camk4 Camkk2 Camta1 Camta2 Ca7 Ca8 Cbln1 Cbln3 Cbx6 Cd47 Cdc42bpa Cdc50a Cdh15 Cdk16 Cdkl5 Cdr1 Cds2 Celf4 Cend1 Cep170b Cep76
Cerk Cgnl1 Chd3 Chd9 Chgb Chl1 Chn2 Ckb Ckmt1 Clasp2 Clec2l Clip3 Clmn Clstn1 Clstn2 Clstn3 Cltc Cnksr2 Cnnm1 Cnp Cnpy1 Cnr1 Cntn1 Cntn6 Cplx1
Cplx2 Cpne9 Crhr1 Csdc2 Cux2 Cyfip2 Dab1 Dab2ip Dao Dbp Dclk1 Dctn1 Ddah1 Dgkg Dgkz Diras2 Disp2 Dlc1 Dlg2 Dlg4 Dlgap1 Dmxl2 Dnah11 Dnajc27 Dnajc5
Dnajc6 Dner Dnm1 Dnm3 Doc2b Dock3 Dock9 Dpp10 Dpp6 Dst Dtna Dusp1 Dusp5 Dync1i1 Dynll2 Dynlt1c Dzank1 Dennd11 Eef1a2 Elmo1 Elmod1 En2 Eno1 Eno2 Enpp2
Enpp5 Epb41l1 Eps15 Esrrg Etv1 Exph5 Extl2 Fads6 Faim2 Fam107a Fam107b Fam168a Washc2 Fat1 Fat2 Fbxl16 Fbxw7 Fez1 Fgf11 Fnbp1 Fndc5 Fos Frmpd4 Frrs1l Fry
Fut9 Gabarapl2 Gabbr1 Gabbr2 Gabra1 Gabra2 Gabra6 Gabrb2 Gabrd Gabrg2 Gad1 Gad2 Galnt13 Garnl3 Gas7 Gdf10 Gdi1 Gfod1 Ghitm Glg1 Glrb Gls Atp6-ps Gm13394 Gm15459
Hectd4 Gm28438 Gm29216 Pnma8c Ajm1 Gnai1 Gnal Gnao1 Gnas Gng13 Golga7b Got1 Gpm6a Gpm6b Gpr158 Gpr162 Gpr22 Gpr37l1 Gprasp1 Gprc5b Gramd1b Gria1 Gria4 Grid2 Grik3
Grin1 Grin2c Grina Grm1 Grm4 Hapln4 Hcn1 Herc1 Herc3 Hk1 Hmcn1 Homer3 Hopx Hpcal1 Hspa12a Hspa4l Icmt Igf2 Il16 Inpp4a Inpp5a Ipcef1 Iqsec1 Itm2b Itpr1
Jph3 Jph4 Kank2 Kcna2 Kcna6 Kcnc1 Kcnc3 Kcnc4 Kcnd2 Kcnd3 Kcng4 Kcnip4 Kcnj9 Kcnk1 Kcnk3 Kcnma1 Kcnq2 Kcnt1 Kctd12 Kidins220 Kif1a Kif1b Kif3a Kif5a Kif5c
Kirrel3 Kit Klc1 Klc2 Kndc1 Ldhb Lin7a Lingo3 Aatk Lnpep Lonrf2 Lpgat1 Lrp1 Lrrk2 Lsamp Lurap1 Luzp1 Luzp2 Lynx1 Macf1 Madd Man2a2 Map1a Map1b Map2
Map3k12 Map4 Mapk10 Mapk8ip2 Mapk8ip3 Mapk9 Mapre2 Mapt Mbp Mcf2l Mdh1 Megf10 Megf11 Metrn Mfge8 Mgat3 Mgat5 Mical2 Micu3 Mindy2 Mmp24 Mobp Mprip mt-Co1 mt-Co2
mt-Co3 mt-Cytb mt-Nd1 mt-Nd2 mt-Nd4 mt-Nd4l mt-Nd5 Mtcl1 Mtss2 Mycbp2 Myo5a Nacc2 Nalcn Nap1l5 Napb Nbea Ncdn Ndrg2 Ndrg3 Ndrg4 Necap1 Nefh Nefl Nefm Negr1
Neurl1a Neurod1 Neurod2 Nfasc Nmnat2 Nos1 Nptn Nptx1 Nptxr Nr3c1 Nrep Nrip3 Nrxn1 Nrxn2 Nrxn3 Nsf Nsg1 Ntm Ntrk2 Ntrk3 Nuak1 Nwd1 Ogdh Ogfrl1 Olfm1
Olfm3 Osbpl1a Oxct1 Oxr1 Pacsin1 Pafah1b1 Pak1 Paqr8 Patj Pcdh9 Pclo Pcp2 Pcp4 Pcsk1n Pde10a Pde5a Pdk2 Pdxk Peg3 Pfkm Pfkp Pgam1 Pgm2l1 Phyhip Pi4ka
Pik3r3 Pink1 Pip5k1b Pip5k1c Pitpna Pitpnm1 Pja2 Pkm Pkp4 Pla2g7 Plcb3 Plcb4 Plch2 Plcxd2 Pld5 Plekhb2 Plekhd1 Plp1 Plpp3 Plxdc1 Plxna4 Pnma8b Ppfia4 Ppm1h Ppm1l
Ppp1r16b Ppp1r17 Ppp1r9b Ppp3ca Prepl Prex2 Prkar1a Prkar1b Prkcd Prkce Prkcg Prkcz Prnp Prrt1 Prrt2 Prune2 Psap Psd2 Psd3 Ptgds Ptpn4 Ptprm Ptprr Ptprz1 Pvalb
Rab11fip4 Rab15 Rab3a Rab3c Rab6b Ralgapa1 Ranbp2 Rap1gap Rap1gap2 Rapgef4 Rapgefl1 Rasgrf1 Rbfox1 Rcan3 Reep2 Reep5 Reln Ret Rgs7bp Rgs8 Rif1 Rims1 Rims3 Rims4 Rmdn3
Rnf112 Rnf123 Rnf152 Rnf6 Rock2 Rora Rph3a Rtn1 Ryr1 Ryr2 S100b S1pr1 Sbk1 Scamp5 Scd2 Scg3 Schip1 Scn1a Scn1b Scn2a Scn2b Scn8a Scrn1 Sdha Sel1l3
Sema6d Serinc1 Serpini1 Setd7 Sez6l Sez6l2 Sfxn5 Sgpp2 Sh3gl2 Shank1 Shank2 Shank3 Shf Shisa6 Sirpa Slc12a5 Slc17a7 Slc1a3 Slc1a6 Slc24a2 Slc24a3 Slc25a23 Slc25a4 Slc2a13 Slc32a1
Slc4a10 Slc4a4 Slc6a1 Slc6a17 Slc6a5 Smarca2 Smg1 Snap25 Snap91 Sncb Snhg11 Snrk Snrpn Sorl1 Sparcl1 Specc1 Sphkap Spock1 Spock2 Sptan1 Sptb Sptbn1 Sptbn2 Sptbn4 Srcin1
Srgap3 St3gal2 St8sia5 Steap2 Stmn2 Stmn3 Strip2 Stx1b Stxbp1 Stxbp5l Sv2a Sv2b Syn1 Syn2 Syndig1 Syne1 Syngr1 Synj1 Syp Syt1 Syt11 Syt2 Syt4 Syt7 Syt9
Tagln3 Tbc1d4 Tcf25 Tecpr1 Tecr Tef Tenm1 Tfap2b Tgoln1 Thra Thy1 Tiam1 Tlcd4 Tln2 Tmcc2 Tmem132a Tmem151b Tmem181a Tmem181b-ps Tmem229b Tmem59l Tmem63c Tmem72 Tnc Tnr
Tpi1 Tppp Trank1 Trhde Trim2 Trim37 Trim9 Trio Trnp1 Trp53inp2 Trpc3 Trpm3 Tspan7 Tspan9 Tspyl4 Ttbk2 Ttc14 Ttc3 Ttll5 Ttll7 Ttr Ttyh1 Tuba4a Tuba8 Tubb4a
Tyro3 Ubb Ublcp1 Ugt8a Uhmk1 Unc13c Unc5c Unc80 Usp46 Vamp1 Vamp2 Vat1l Vcp-rs Vldlr Vps13b Vps13c Vsnl1 Wbp2 Wnt7a Wscd2 Xk Ywhag Ywhah Zbtb18 Zbtb4
Zfp385b Zic1 Zwint
